Gene list: Oxaliplatin-8 mg/kg in Saline-Rat-Bone marrow-1d
Species: Rattus norvegicus
Database: Enrichr library DrugMatrix
Set type: genes differentially expressed in rat or human cells and tissues after a compound
Resource: https://ntp.niehs.nih.gov/drugmatrix/

Up-regulated or higher (313):
Sod2, Alox15, Zmat2, Gpx2, Vwf, Npc2, Npy, Cd53, Ubl3, Nme1, Cd74, Ldhal1, LOC498277, Pnp, Klf6, Ibsp, Fermt3, Cpne3, Sdhb, Ctss, Dnpep, Bri3, Jag2, Snx5, Capn15,
Zfp469, Prex1, Abhd8, Acyp1, Exoc3l4, Chst12, Itm2c, Map4k2, Gda, Diaph1, Bpgm, Nedd8, Creb1, Arrb2, Plbd1, Ppp1r18, Rgr, Nlgn2, S100a9, Vcam1, Pgam1, Ghdc, Mgst1, Tagln, Cma1,
Tagln2, Vps25, Tacr1, Gpnmb, Myh9, Slpi, Abi1, Aox1, Popdc2, C5ar1, Pklr, Itgb2, Nedd4, Rapsn, Eif4a1, Wdr1, Ifngr1, Stxbp5, Fam76a, Fth1, Ehd2, Lcp1, Tprg1l, Flna, Tmed10,
Adam15, Lrba, Banf1, Ppp4r3a, Jchain, Smco4, Cavin3, Txnip, Laptm4b, Rassf5, Ilk, Tpm4, Arhgdib, Cpa3, Clec4a3, Ostf1, Tnf, Selenow, Rgs19, Osbpl9, Cavin2, Gpsm3, Slc7a7, Ypel3, Rnasel,
Glmp, Cxcl12, Sdf2l1, Taldo1, Marcks, Msrb1, Ptpn6, Ptprc, Lsp1, Bnip3l, Mgmt, Cept1, Gbe1, Alox5ap, Nptxr, Dstn, Rnf10, Cndp1, Mknk1, Ttyh3, Cd36, Pla1a, Katnbl1, Cc2d1b, Gss,
Atp6v1a, Tpm2, Sptbn1, Etv6, Smim14, Gngt2, P4hb, Git2, RT1-Da, Emc6, Pdlim1, Tmem176a, Cbln2, Msl1, Gnb1, Ybx3, Uqcrc2, Rbm18, Creg1, Dennd4b, Mag, Nomo1, Vps51, Arhgef3, Nkg7,
Slc48a1, LOC120101643, Degs1, Cd44, C1qb, Actr10, Gmfg, Faap24, Egln1, Nfe2, Dhrs1, Slc40a1, Mpp1, Rasa3, Ptpn18, C1qc, Myo1g, Gabarap, Cdr2, Mrps5, Atp6ap2, Bud23, LOC100910973, Rai14, Pttg1ip,
Rhoc, Tes, Prph, Plcxd3, Esam, Cox14, Gsta2, Bcap31, Fbxl5, Dusp2, Timm8a1, Akr1a1, Gstp1, Ptprj, Asic3, Rnpep, Serpini2, Sdcbp, Fgl2, Lage3, Prf1, Dusp11, Tmem50a, Dohh, Rhog,
Defb4, Acaa2, Papss1, Wipf1, Sp110, Stk10, Scamp2, Spcs3, Tmem14c, Npy4r, Kcna2, Il16, Ncln, Cdc25b, C1qa, Cox5a, Rrp7a, Icam2, Dnase1l3, Irf7, Ccng1, Pabir1, Septin1, Fmo5, Pecr,
Fbxo9, Med1, Ceacam1, Ppp4r1, Ehd1, Fhl1, Mgat3, Tmed9, Kmt5c, Pgap6, Baat, Tnfsf13, RGD1561181, Inhbe, Txn1, Inpp5b, Lrg1, Rab27a, Fcna, Srgn, Apoe, Selenop, Hp, Cebpd, Isg20l1,
Hsbp1, Pglyrp1, Adora3, Shmt2, Oas1k, Mmp2, Pilrb2l2, Fcgrt, Itpa, Tspan8, Mmp9, Septin5, Mkrn1, Adgre5, Smad5, Ctla2a, Smpd1, Scn4a, Unc119, Tmed2, Fcgr1a, Rab11a, Slc16a3, Ogfrl1, Anxa1,
Cert1, Rbpms2, Srm, Gp5, Fcgr3a, Khk, Mat2b, Hmga2, Ldha, Med25, F5, Dapk1, Fabp4, Pld2, Tln1, Sh3bgrl3, Cfl1, Tyrobp, Tsc22d1, Dusp7, Fgf9, LOC366772, Tnc, Orm1, Isca1,
Chst10, Ccl6, Apobec1, Tmed7, Hmox1, Hck, Acsl4, Arap1, Xpo7, Cd63, Tollip, Tmcc2, Rab29

Down-regulated or lower (287):
Abcb10, Abcb6, Actl6a, Akt2, Alad, Amfr, Anapc11, Anp32e, Ap2m1, Apeh, Arf5, Arhgap11a, Arl5c, Asb6, Atad2, Atg101, Atp2b1, Atp5f1a, Atp5f1c, Atp5f1d, Atp5mc3, Baz1b, Bcas2, Bloc1s2, Bola3,
Brd7, Brpf1, Btf3, Btg2, Ca2, Calm2, Calm3, Cbx5, Ccna2, Ccne1, Cd37, Cdc45, Cdca4, Cdca8, Cdk1, Cdkn2c, Cdkn3, Cdv3l1, Cenpt, Cggbp1, Churc1, Ciao2a, Cic, Ckap5, Cks2,
Clk3, Clta, Cltc, Cmpk1, Cnot10, Cnot8, Copb2, Cops6, Cox7b, Coxfa4l3, Cpeb4, Ctbp1, Cxxc5, Cyb561a3, Dazap1, Dctpp1, Ddx39a, Dek, Dhrs11, Dnajc9, Dpp4, Dut, Ebf1, Eef1b2, Eef1g,
Eif2s1, Eif2s2, Eif5, Espl1, Etf1, Ewsr1, Fam111a, Fam117a, Fam120a, Fam174a, Fam89b, Fancd2, Fbl, Fcnb, Fen1, Fmnl3, Fn3k, Gars1, Gata1, Gclc, Gjd2, Glod5, Gpsm2, Gspt1, Guk1,
Gypc, H1f0, H2ax, H2az2, Haus4, Hdac1, Hipk1, Hk1, Hmbs, Hmgb1, Hmgb2, Hmgn1, Hnrnpf, Hnrnpk, Hnrnpm, Hopx, Hspa8, Ifrd2, Igfbp5, Immt, Incenp, Ints13, Ip6k1, Kat2b, Kcnn4,
Kel, Kgd4, Kif15, Kifc1, Kmt5a, Kntc1, Laptm5, Larp4b, Lcn2, Lig1, LOC120102456, LOC685548, Lsm14a, Lsm5, Lyz2, Maf1, Mast3, Mcm4, Mcm5, Mdc1, Memo1, Mier1, Minpp1, Mki67, Mmp14,
Mrpl53, Mrps12, Mrps35, Mta2, Mthfd2, Mxd3, Mybl2, Nap1l1, Nap1l4, Ncapd2, Ncaph2, Ncbp1, Ndufa5, Ndufb8, Nop10, Npm1, Nsun2, Nup210, Nxt1, Optn, Pacc1, Pcbp1, Pck2, Pcna, Pkib,
Pola2, Ppp1r9b, Prc1, Prdx2, Prdx4, Prg2, Prkar2a, Prkd3, Prps1, Psma4, Psmb3, Psmb4, Psmc4, Psmd13, Psmd5, Psme4, Puf60, Racgap1, Ran, Rbbp6, Rbbp7, Rbm3, RBMXRT, RGD1564906, Rgs12,
Rmnd5a, Rnps1, Rpia, Rpl23, Rpl29, Rpl32, Rpl35a, Rpl39, Rpp30, Rps10, Rps11, Rps17, Rps19, Rps20, Rps3a, Rps5, Rps6, Rps7-ps20, Rps8, Rpsa, Rrm1, S100a4, Sdf4, Serbp1, Sf3b2,
Sfpq, Sike1, Slc16a1, Slc30a9, Slc4a1, Slc66a2, Snrnp27, Snrpb, Snw1, Sod1, Son, Sparc, Srd5a3, Srrm2, Srsf11, Srsf3, Srsf5, Stk38, Stmn1, Sub1, Supt16h, Syvn1, Tacc3, Taf4, Tardbp,
Tbca, Tcf19, Tcp1, Tfrc, Tjap1, Tlnrd1, Tmem256, Tmpo, Top1, Tpcn1, Tpt1, Trak2, Trappc1, Trim28, Trir, Tsc22d4, Tuba1b, Tubb4b, Tubb5, Uba2, Ube2l6, Ubl4a, Ucp2, Ugdh, Uqcrh,
Urod, Usp7, Vdac2, Vdac3, Vim, Wbp2, Xpo1, Ybx1, Ypel4, Ythdf1, Ywhah, Zfand6
